CPC009 PC3 24H-BRD-A43640821-10.0
Homo sapiens, Enrichr library LINCS L1000 Chem Pert

Set type: genes differentially expressed after treatment with a drug or compound
Resource: https://clue.io/

Up-regulated or higher (22):
ODR4, KCNF1, ARID1A, OXCT1, MTMR7, BAHD1, PDE4DIP, GPAA1, CCND2, CEP104, SGF29, NPC1, ATP6V0C, P4HA2, APOE, BRWD1, UTP25, PHKB, HLA-B, DTL, EI24, GOLGB1

Down-regulated or lower (36):
- CAPN9 (calpain 9)
- CLEC1B (C-type lectin domain family 1 member B)
- RUVBL1 (RuvB like AAA ATPase 1)
- ACTB (actin beta)
- KLHL20 (kelch like family member 20)
- MYL9 (myosin light chain 9)
- SYTL2 (synaptotagmin like 2)
- DUSP3 (dual specificity phosphatase 3)
- KIAA0319L (KIAA0319 like)
- ATP8B2 (ATPase phospholipid transporting 8B2)
- COPS7B (COP9 signalosome subunit 7B)
- LSR (lipolysis stimulated lipoprotein receptor)
- ADAMTS7 (ADAM metallopeptidase with thrombospondin type 1 motif 7)
- NRSN2 (neurensin 2)
- CMKLR1 (chemerin chemokine-like receptor 1)
- HFE (homeostatic iron regulator)
- MVB12B (multivesicular body subunit 12B)
- TSPAN3 (tetraspanin 3)
- OR10J1 (olfactory receptor family 10 subfamily J member 1)
- ECPAS (Ecm29 proteasome adaptor and scaffold)
- GJB5 (gap junction protein beta 5)
- CDT1 (chromatin licensing and DNA replication factor 1)
- NAV2 (neuron navigator 2)
- TM9SF3 (transmembrane 9 superfamily member 3)
- PPP1R14B (protein phosphatase 1 regulatory inhibitor subunit 14B)
- NRTN (neurturin)
- CYLC1 (cylicin 1)
- COPS8 (COP9 signalosome subunit 8)
- CES3 (carboxylesterase 3)
- ALDOA (aldolase, fructose-bisphosphate A)
- CDKN1A (cyclin dependent kinase inhibitor 1A)
- BEX4 (brain expressed X-linked 4)
- CILP (cartilage intermediate layer protein)
- IGHM (immunoglobulin heavy constant mu)
- BTD (biotinidase)
- CASKIN2 (CASK interacting protein 2)
